# Lenalidomide (hemihydrate)_Panc 03.27

Organism: Homo sapiens
Source: Harmonizome dataset Tahoe Therapeutics Tahoe 100M Perturbation Atlas
Set type: drug perturbation
Association: gene-drug perturbation associations by differential expression of gene following drug perturbation
Measurement: gene expression by RNA-seq

Lenalidomide (hemihydrate) perturbation in Panc 03.27 cell line (Tahoe Therapeutics)

Increased expression (100):
- PABPC1 (poly(A) binding protein cytoplasmic 1)
- GPRC5A (G protein-coupled receptor class C group 5 member A)
- RIMKLB (ribosomal modification protein rimK like family member B)
- RPS6 (ribosomal protein S6)
- HSP90AA1 (heat shock protein 90 alpha family class A member 1)
- NR3C1 (nuclear receptor subfamily 3 group C member 1)
- DUSP5 (dual specificity phosphatase 5)
- EIF1 (eukaryotic translation initiation factor 1)
- NRIP1 (nuclear receptor interacting protein 1)
- CD55 (CD55 molecule (Cromer blood group))
- ABTB2 (ankyrin repeat and BTB domain containing 2)
- RPS8 (ribosomal protein S8)
- HSP90AB1 (heat shock protein 90 alpha family class B member 1)
- CTNNB1 (catenin beta 1)
- KTN1 (kinectin 1)
- ITGA2 (integrin subunit alpha 2)
- SLC38A2 (solute carrier family 38 member 2)
- MYO1E (myosin IE)
- OXSR1 (oxidative stress responsive kinase 1)
- PCBP2 (poly(rC) binding protein 2)
- NR4A3 (nuclear receptor subfamily 4 group A member 3)
- BCAR3 (BCAR3 adaptor protein, NSP family member)
- SMOC1 (SPARC related modular calcium binding 1)
- ERO1A (endoplasmic reticulum oxidoreductase 1 alpha)
- ESYT2 (extended synaptotagmin 2)
- UBE2H (ubiquitin conjugating enzyme E2 H)
- SOX9 (SRY-box transcription factor 9)
- WWC1 (WW and C2 domain containing 1)
- AREG (amphiregulin)
- ZBTB38 (zinc finger and BTB domain containing 38)
- DNAJC5 (DnaJ heat shock protein family (Hsp40) member C5)
- ZSWIM6 (zinc finger SWIM-type containing 6)
- LATS2 (large tumor suppressor kinase 2)
- HSPD1 (heat shock protein family D (Hsp60) member 1)
- MAL2 (mal, T cell differentiation protein 2)
- TXNIP (thioredoxin interacting protein)
- PCLO (piccolo presynaptic cytomatrix protein)
- HIVEP2 (HIVEP zinc finger 2)
- FOXO1 (forkhead box O1)
- STAT3 (signal transducer and activator of transcription 3)
- EIF4A2 (eukaryotic translation initiation factor 4A2)
- EPS8 (EGFR pathway substrate 8, signaling adaptor)
- ARRDC3 (arrestin domain containing 3)
- ELF3 (E74 like ETS transcription factor 3)
- RPL37A (ribosomal protein L37a)
- B2M (beta-2-microglobulin)
- SKAP2 (src kinase associated phosphoprotein 2)
- HMGA1 (high mobility group AT-hook 1)
- RPL30 (ribosomal protein L30)
- VAPA (VAMP associated protein A)
- KPNA4 (karyopherin subunit alpha 4)
- TEAD1 (TEA domain transcription factor 1)
- MBNL2 (muscleblind like splicing regulator 2)
- TC2N (tandem C2 domains, nuclear)
- IQCJ-SCHIP1 (IQCJ-SCHIP1 readthrough)
- RPS13 (ribosomal protein S13)
- PITPNC1 (phosphatidylinositol transfer protein cytoplasmic 1)
- IL1RAP (interleukin 1 receptor accessory protein)
- CPEB4 (cytoplasmic polyadenylation element binding protein 4)
- REEP3 (receptor accessory protein 3)
- UGCG (UDP-glucose ceramide glucosyltransferase)
- MED13 (mediator complex subunit 13)
- RNF19A (ring finger protein 19A, RBR E3 ubiquitin protein ligase)
- ZNF148 (zinc finger protein 148)
- SNX9 (sorting nexin 9)
- RPS12 (ribosomal protein S12)
- TMF1 (TATA element modulatory factor 1)
- RPS29 (ribosomal protein S29)
- SET (SET nuclear proto-oncogene)
- RPLP0 (ribosomal protein lateral stalk subunit P0)
- SIK3 (SIK family kinase 3)
- RPS25 (ribosomal protein S25)
- NUFIP2 (nuclear FMR1 interacting protein 2)
- KLF6 (KLF transcription factor 6)
- EFNA5 (ephrin A5)
- RPS10 (ribosomal protein S10)
- AGAP1 (ArfGAP with GTPase domain, ankyrin repeat and PH domain 1)
- NIPBL (NIPBL cohesin loading factor)
- ZC3H12C (zinc finger CCCH-type containing 12C)
- TBC1D8 (TBC1 domain family member 8)
- ZCCHC7 (zinc finger CCHC-type containing 7)
- NPC1 (NPC intracellular cholesterol transporter 1)
- SMYD3 (SET and MYND domain containing 3)
- WNK1 (WNK lysine deficient protein kinase 1)
- BZW1 (basic leucine zipper and W2 domains 1)
- KLF12 (KLF transcription factor 12)
- BPTF (bromodomain PHD finger transcription factor)
- ANKRD12 (ankyrin repeat domain 12)
- UBC (ubiquitin C)
- CTNNA1 (catenin alpha 1)
- PLAUR (plasminogen activator, urokinase receptor)
- CDCP1 (CUB domain containing protein 1)
- DOCK5 (dedicator of cytokinesis 5)
- RBM47 (RNA binding motif protein 47)
- FOXO3 (forkhead box O3)
- UBL3 (ubiquitin like 3)
- NR4A2 (nuclear receptor subfamily 4 group A member 2)
- RPL31 (ribosomal protein L31)
- USP9X (ubiquitin specific peptidase 9 X-linked)
- RICTOR (RPTOR independent companion of MTOR complex 2)

Decreased expression (100):
LAMA4, GAPDH, FUT8, PTMA, PARP14, FN1, ANXA2, MAML2, ASPH, RNF213, EMP1, DSG2, MUC16, TMSB10, IGFBP3, AHNAK, TNFRSF21, VCL, PDLIM5, HSPA5, EZR, ANLN, LAMC2, ZBTB20, INPP4B,
ACTN4, C3, ANXA1, STAT1, EGR1, TM4SF1, PTPRJ, TMSB4X, VMP1, HNRNPA2B1, KRT17, CAV1, YWHAZ, NF1, SLCO3A1, C6orf132, SULF2, PLAU, CALM2, MKI67, CLIP4, KIAA1671, DAPK1, MELTF, SAMD4A,
RALY, HLA-C, DOCK9, CD2AP, MECOM, EHF, FTH1, F3, H1-0, RAD51B, RIGI, HMGA2, HNRNPH1, SGMS2, WFDC2, RYBP, SLC16A3, ARHGAP18, DIAPH3, ZC3HAV1, AHNAK2, ITGB4, ANKRD10, RAB11FIP1, ERRFI1,
SORBS2, ZNF217, RAB1A, PLEC, NCOA7, SYNE2, BLZF1, ERC1, EPB41L5, HLA-B, TNFSF10, TCF12, LPP, ARHGAP32, MYO18A, SYT14, MX1, LAMA5, ERC2, PPP6R3, SAV1, KRT8, MAP3K13, TNS3, PHF3
